Set: LJP007 A549 24H-everolimus-10
Species: Homo sapiens
Database: Enrichr library LINCS L1000 Chem Pert
Set type: genes differentially expressed after treatment with a drug or compound
Resource: https://clue.io/

Up-regulated or higher (13):
- ABCC3 (ATP binding cassette subfamily C member 3)
- CA12 (carbonic anhydrase 12)
- CD44 (CD44 molecule (IN blood group))
- DST (dystonin)
- GPRC5B (G protein-coupled receptor class C group 5 member B)
- HMGA2 (high mobility group AT-hook 2)
- ITGA3 (integrin subunit alpha 3)
- LAMA3 (laminin subunit alpha 3)
- LDOC1 (LDOC1 regulator of NFKB signaling)
- LYPD1 (LY6/PLAUR domain containing 1)
- MT1X (metallothionein 1X)
- SPARC (secreted protein acidic and cysteine rich)
- WDTC1 (WD and tetratricopeptide repeats 1)

Down-regulated or lower (7):
- ADI1 (acireductone dioxygenase 1)
- VAV3 (vav guanine nucleotide exchange factor 3)
- GFOD1 (Gfo/Idh/MocA-like oxidoreductase domain containing 1)
- NIBAN1 (niban apoptosis regulator 1)
- SORD (sorbitol dehydrogenase)
- KRT15 (keratin 15)
- ELF5 (E74 like ETS transcription factor 5)
